# BRD-A24396574_celastrol_HCC515_24_h_10_um

Organism: Homo sapiens
Source: Harmonizome dataset LINCS L1000 CMAP Signatures of Differentially Expressed Genes for Small Molecules
Set type: small molecule perturbation
Association: gene-small molecule associations by differential expression of gene following small molecule perturbation
Measurement: gene expression by L1000 assay

Increased expression (100):
- 1060P11.3
- ADAMTS1 (ADAM metallopeptidase with thrombospondin type 1 motif 1)
- APOLD1 (apolipoprotein L domain containing 1)
- ARID4B (AT-rich interaction domain 4B)
- ASS1 (argininosuccinate synthase 1)
- ATF3 (activating transcription factor 3)
- BAG3 (BAG cochaperone 3)
- BCL3 (BCL3 transcription coactivator)
- BIK (BCL2 interacting killer)
- BRD2 (bromodomain containing 2)
- BTG2 (BTG anti-proliferation factor 2)
- C21orf91 (chromosome 21 open reading frame 91)
- CCL5 (C-C motif chemokine ligand 5)
- CCN1 (cellular communication network factor 1)
- CCN2 (cellular communication network factor 2)
- CDKN1A (cyclin dependent kinase inhibitor 1A)
- CH25H (cholesterol 25-hydroxylase)
- CHAC1 (ChaC glutathione specific gamma-glutamylcyclotransferase 1)
- CHODL (chondrolectin)
- CRABP1 (cellular retinoic acid binding protein 1)
- CXCL13 (C-X-C motif chemokine ligand 13)
- CXCL2 (C-X-C motif chemokine ligand 2)
- CXCR4 (C-X-C motif chemokine receptor 4)
- DACH1 (dachshund family transcription factor 1)
- DDX3Y (DEAD-box helicase 3 Y-linked)
- DNAJB1 (DnaJ heat shock protein family (Hsp40) member B1)
- DNAJB4 (DnaJ heat shock protein family (Hsp40) member B4)
- DUSP1 (dual specificity phosphatase 1)
- EGR1 (early growth response 1)
- EGR2 (early growth response 2)
- EGR3 (early growth response 3)
- EPHA3 (EPH receptor A3)
- EZR (ezrin)
- FOS (Fos proto-oncogene, AP-1 transcription factor subunit)
- FOSB (FosB proto-oncogene, AP-1 transcription factor subunit)
- FOSL1 (FOS like 1, AP-1 transcription factor subunit)
- FRZB (frizzled related protein)
- GADD45A (growth arrest and DNA damage inducible alpha)
- GADD45B (growth arrest and DNA damage inducible beta)
- GEM (GTP binding protein overexpressed in skeletal muscle)
- HBEGF (heparin binding EGF like growth factor)
- HLA-DPA1 (major histocompatibility complex, class II, DP alpha 1)
- HLA-DQA1 (major histocompatibility complex, class II, DQ alpha 1)
- HLA-DRA (major histocompatibility complex, class II, DR alpha)
- HMOX1 (heme oxygenase 1)
- HSPA6 (heat shock protein family A (Hsp70) member 6)
- HSPH1 (heat shock protein family H (Hsp110) member 1)
- IER2 (immediate early response 2)
- IER5 (immediate early response 5)
- IGFBP7 (insulin like growth factor binding protein 7)
- JMJD6 (jumonji domain containing 6, arginine demethylase and lysine hydroxylase)
- JUNB (JunB proto-oncogene, AP-1 transcription factor subunit)
- JUND (JunD proto-oncogene, AP-1 transcription factor subunit)
- KCTD5 (potassium channel tetramerization domain containing 5)
- KLF2 (KLF transcription factor 2)
- KLF4 (KLF transcription factor 4)
- KLF6 (KLF transcription factor 6)
- KTN1 (kinectin 1)
- LEFTY1 (left-right determination factor 1)
- MAFF (MAF bZIP transcription factor F)
- MLLT11 (MLLT11 transcription factor 7 cofactor)
- MT1F (metallothionein 1F)
- MT1X (metallothionein 1X)
- NFKBIA (NFKB inhibitor alpha)
- NR4A1 (nuclear receptor subfamily 4 group A member 1)
- NR4A2 (nuclear receptor subfamily 4 group A member 2)
- NR4A3 (nuclear receptor subfamily 4 group A member 3)
- NUDT9 (nudix hydrolase 9)
- ODC1 (ornithine decarboxylase 1)
- PER2 (period circadian regulator 2)
- PHLDA2 (pleckstrin homology like domain family A member 2)
- PLK2 (polo like kinase 2)
- PMAIP1 (phorbol-12-myristate-13-acetate-induced protein 1)
- PPP1R15A (protein phosphatase 1 regulatory subunit 15A)
- PRKCD (protein kinase C delta)
- PTGER4 (prostaglandin E receptor 4)
- RELB (RELB proto-oncogene, NF-kB subunit)
- RGS1 (regulator of G protein signaling 1)
- RGS16 (regulator of G protein signaling 16)
- RHOB (ras homolog family member B)
- RPP38 (ribonuclease P/MRP subunit p38)
- RPS4Y1 (ribosomal protein S4 Y-linked 1)
- S100A2 (S100 calcium binding protein A2)
- SAT1 (spermidine/spermine N1-acetyltransferase 1)
- SELE (selectin E)
- SFN (stratifin)
- SLC16A3 (solute carrier family 16 member 3)
- SOX9 (SRY-box transcription factor 9)
- SRRM2 (serine/arginine repetitive matrix 2)
- STC1 (stanniocalcin 1)
- TACC2 (transforming acidic coiled-coil containing protein 2)
- TICAM1 (TIR domain containing adaptor molecule 1)
- TIPARP (TCDD inducible poly(ADP-ribose) polymerase)
- TKTL1 (transketolase like 1)
- TNPO1 (transportin 1)
- TOB2 (transducer of ERBB2, 2)
- TSPAN4 (tetraspanin 4)
- UCP2 (uncoupling protein 2)
- VCAM1 (vascular cell adhesion molecule 1)
- ZFP36 (ZFP36 zinc finger CCCH-type)

Decreased expression (86):
- ERO1A (endoplasmic reticulum oxidoreductase 1 alpha)
- ARHGAP29 (Rho GTPase activating protein 29)
- PON3 (paraoxonase 3)
- TMX1 (thioredoxin related transmembrane protein 1)
- CENPE (centromere protein E)
- PTGIS (prostaglandin I2 synthase)
- JCHAIN (joining chain of multimeric IgA and IgM)
- NPY1R (neuropeptide Y receptor Y1)
- TFPI2 (tissue factor pathway inhibitor 2)
- NF1 (neurofibromin 1)
- NHERF1 (NHERF family PDZ scaffold protein 1)
- CPNE3 (copine 3)
- ASCC3 (activating signal cointegrator 1 complex subunit 3)
- ADAM10 (ADAM metallopeptidase domain 10)
- ATP6V1D (ATPase H+ transporting V1 subunit D)
- TFRC (transferrin receptor)
- OPN3 (opsin 3)
- ALOX5 (arachidonate 5-lipoxygenase)
- SPCS3 (signal peptidase complex subunit 3)
- CALU (calumenin)
- SEL1L (SEL1L adaptor subunit of SYVN1 ubiquitin ligase)
- LBR (lamin B receptor)
- ALDH1A1 (aldehyde dehydrogenase 1 family member A1)
- YME1L1 (YME1 like 1 ATPase)
- G0S2 (G0/G1 switch 2)
- ABCD3 (ATP binding cassette subfamily D member 3)
- ASPM (assembly factor for spindle microtubules)
- PRKD3 (protein kinase D3)
- SORL1 (sortilin related receptor 1)
- KRT19 (keratin 19)
- TCFL5 (transcription factor like 5)
- USP6NL (USP6 N-terminal like)
- CPD (carboxypeptidase D)
- TXNIP (thioredoxin interacting protein)
- RCAN1 (regulator of calcineurin 1)
- SGCB (sarcoglycan beta)
- SLC39A6 (solute carrier family 39 member 6)
- YWHAB (tyrosine 3-monooxygenase/tryptophan 5-monooxygenase activation protein beta)
- UGCG (UDP-glucose ceramide glucosyltransferase)
- CRIM1 (cysteine rich transmembrane BMP regulator 1)
- MAN2A1 (mannosidase alpha class 2A member 1)
- LTF (lactotransferrin)
- FGG (fibrinogen gamma chain)
- GBE1 (1,4-alpha-glucan branching enzyme 1)
- KIF14 (kinesin family member 14)
- TSPAN13 (tetraspanin 13)
- WASHC4 (WASH complex subunit 4)
- MRTFB (myocardin related transcription factor B)
- KDELR2 (KDEL endoplasmic reticulum protein retention receptor 2)
- CAMK2N1 (calcium/calmodulin dependent protein kinase II inhibitor 1)
- SEC23A (SEC23 homolog A, COPII component)
- TFPI (tissue factor pathway inhibitor)
- RHOT1 (ras homolog family member T1)
- DAPK1 (death associated protein kinase 1)
- ADH1B (alcohol dehydrogenase 1B (class I), beta polypeptide)
- RPA3 (replication protein A3)
- CA2 (carbonic anhydrase 2)
- MACF1 (microtubule actin crosslinking factor 1)
- EIF1AX (eukaryotic translation initiation factor 1A X-linked)
- CEACAM6 (CEA cell adhesion molecule 6)
- HOPX (HOP homeobox)
- CLCN3 (Cl-/H+ antiporter 3)
- BICC1 (BicC family RNA binding protein 1)
- VPS13C (vacuolar protein sorting 13 homolog C)
- MYH10 (myosin heavy chain 10)
- PRKDC (protein kinase, DNA-activated, catalytic subunit)
- TRAM1 (translocation associated membrane protein 1)
- THBS2 (thrombospondin 2)
- CA12 (carbonic anhydrase 12)
- SERPINA1 (serpin family A member 1)
- DMXL2 (Dmx like 2)
- CTDSPL (CTD small phosphatase like)
- MDFIC (MyoD family inhibitor domain containing)
- SNX10 (sorting nexin 10)
- TCN1 (transcobalamin 1)
- EAPP (E2F associated phosphoprotein)
- ADGRG6 (adhesion G protein-coupled receptor G6)
- PPP3CB (protein phosphatase 3 catalytic subunit beta)
- DPYSL2 (dihydropyrimidinase like 2)
- APOH (apolipoprotein H)
- PROS1 (protein S)
- SLC35E2B (solute carrier family 35 member E2B)
- ABHD2 (abhydrolase domain containing 2, acylglycerol lipase)
- ADCY1 (adenylate cyclase 1)
- RNASE4 (ribonuclease A family member 4)
- FABP4 (fatty acid binding protein 4)
